Gene set: LJP006 PC3 24H-geldanamycin-10
Species: Homo sapiens
Database: Enrichr library LINCS L1000 Chem Pert
Set type: genes differentially expressed after treatment with a drug or compound
Resource: https://clue.io/

Up-regulated or higher (73):
- GCH1 (GTP cyclohydrolase 1)
- TMPRSS3 (transmembrane serine protease 3)
- CNPY3 (canopy FGF signaling regulator 3)
- SFRP4 (secreted frizzled related protein 4)
- VLDLR (very low density lipoprotein receptor)
- RPS21 (ribosomal protein S21)
- HERPUD1 (homocysteine inducible ER protein with ubiquitin like domain 1)
- HSPH1 (heat shock protein family H (Hsp110) member 1)
- PRUNE1 (prune exopolyphosphatase 1)
- PDE4D (phosphodiesterase 4D)
- CCNB2 (cyclin B2)
- HSPA1A (heat shock protein family A (Hsp70) member 1A)
- DNAJB1 (DnaJ heat shock protein family (Hsp40) member B1)
- RETREG1 (reticulophagy regulator 1)
- P4HA2 (prolyl 4-hydroxylase subunit alpha 2)
- THSD7A (thrombospondin type 1 domain containing 7A)
- AFF1 (ALF transcription elongation factor 1)
- ALDH1A1 (aldehyde dehydrogenase 1 family member A1)
- SCGB1D2 (secretoglobin family 1D member 2)
- GAS6 (growth arrest specific 6)
- TFF1 (trefoil factor 1)
- IGF2BP2 (insulin like growth factor 2 mRNA binding protein 2)
- STC2 (stanniocalcin 2)
- NEU1 (neuraminidase 1)
- CDC42 (cell division cycle 42)
- SLC2A3 (solute carrier family 2 member 3)
- TFPI2 (tissue factor pathway inhibitor 2)
- QPRT (quinolinate phosphoribosyltransferase)
- FRS2 (fibroblast growth factor receptor substrate 2)
- CD14 (CD14 molecule)
- SCGB2A1 (secretoglobin family 2A member 1)
- UCHL1 (ubiquitin C-terminal hydrolase L1)
- HOXB2 (homeobox B2)
- PRKCH (protein kinase C eta)
- SERPINH1 (serpin family H member 1)
- HSPA6 (heat shock protein family A (Hsp70) member 6)
- CTH (cystathionine gamma-lyase)
- LGALS8 (galectin 8)
- NR3C1 (nuclear receptor subfamily 3 group C member 1)
- AUTS2 (activator of transcription and developmental regulator AUTS2)
- IGHMBP2 (immunoglobulin mu DNA binding protein 2)
- EML3 (EMAP like 3)
- DDIT3 (DNA damage inducible transcript 3)
- HSP90B1 (heat shock protein 90 beta family member 1)
- GPX3 (glutathione peroxidase 3)
- ICAM1 (intercellular adhesion molecule 1)
- HLA-DPB1 (major histocompatibility complex, class II, DP beta 1)
- IGHM (immunoglobulin heavy constant mu)
- CDK7 (cyclin dependent kinase 7)
- PLAC8 (placenta associated 8)
- SLC39A14 (solute carrier family 39 member 14)
- GABARAPL1 (GABA type A receptor associated protein like 1)
- CHORDC1 (cysteine and histidine rich domain containing 1)
- XIST (X inactive specific transcript)
- AKAP8 (A-kinase anchoring protein 8)
- RBM25 (RNA binding motif protein 25)
- PDGFRL (platelet derived growth factor receptor like)
- MFAP5 (microfibril associated protein 5)
- SLC7A5 (solute carrier family 7 member 5)
- CCL5 (C-C motif chemokine ligand 5)
- FOLR1 (folate receptor alpha)
- SYNGR3 (synaptogyrin 3)
- HSD17B11 (hydroxysteroid 17-beta dehydrogenase 11)
- EFEMP1 (EGF-like fibulin extracellular matrix protein 1)
- RAPGEF2 (Rap guanine nucleotide exchange factor 2)
- HLA-E (major histocompatibility complex, class I, E)
- ODZ3
- NNMT (nicotinamide N-methyltransferase)
- IL6ST (interleukin 6 cytokine family signal transducer)
- DDIT4 (DNA damage inducible transcript 4)
- HLA-DPA1 (major histocompatibility complex, class II, DP alpha 1)
- FLRT2 (fibronectin leucine rich transmembrane protein 2)
- HSPA5 (heat shock protein family A (Hsp70) member 5)

Down-regulated or lower (96):
ACOT9 AKR1B10 AKR7A2 ALDH1A3 ALOX5 AMDHD2 AMIGO2 ASPH AZGP1 BNIP3 BRCA1 CCDC85B CCNE2 CD36 CD9 CDC7 CDCA4 CENPU CEP15 CHI3L1 CHST15 CSTA CXCL14 CXCL8 DACH1
DDB2 EBP EFS ENOPH1 EPS8 EREG ETV1 FBP1 FXYD3 GAPDH GATM GCA GPM6A GSN GSTA4 GYG1 HDAC6 HES1 HMGA2 HS3ST1 IDH2 IER3 IL13RA2 IL1B INSIG1
KLF4 MAGEA12 MAGEA3 MAGEA6 MARCKSL1 MCM6 MFAP2 MIR9-1HG MMP1 NES NIBAN1 NQO1 NQO2 NREP PAQR4 PDGFRA PHLDA1 PHYH PKIA PLCB3 PLIN2 POLD4 POLE2 PPP3CA PRIM1
PSMC3 PXMP2 RAB31 RAP1GAP REG1A RMI1 RNASEH2A S100A2 S100A9 SERPINB5 SFN TF THBD TMEM158 TMSB15A TNFRSF21 TP53I3 TUBB2A UBE2E3 WDR13 WWTR1
